# Carcinoma, Hepatocellular C0019204 human GSE6764 sample 407

Organism: Homo sapiens
Source: Enrichr library Disease Perturbations from GEO
Set type: genes differentially expressed in disease samples or models against controls
Resource: http://www.ncbi.nlm.nih.gov/geo/

Up-regulated or higher (297):
A1BG, ABCB1, ACTB, ADAR, AFP, AHSG, AK3, AKR1B10, AKR1C1, AKR1C2, AKR1C3, ALDH1A1, ANXA2, APOA2, APOC1, APOC2, APOC3, APOE, ARG1, ARL6IP1, ATP1B1, ATP5F1A, ATP5F1B, ATP5F1E, ATP5ME,
ATP5MK, B2M, BAAT, BCAP31, BEX3, BHMT2, BMI1, BST2, C3, C4A, CBR1, CCL20, CCNG1, CCT3, CD24, CD74, CDIPT, CES1, CES2, CFB, CFH, CFHR1, CFHR2, CFHR5, CFL1,
CMPK2, COL3A1, COL4A1, COX6A1, COX6B1, COX6C, CPS1, CREG1, CTR9, CTSA, CXCL10, CXCL9, CXCR4, CYAT1, CYP3A5, CYP3A7, CYP7A1, CYSTM1, DCAF6, DDX60, DECR1, DEFB1, DHCR24, DLK1, DTX3L,
DUT, EEF1D, EFNA1, EFR3A, EPHX1, ETFB, F11R, F5, FAT1, FN1, FTL, G6PC1, GAPDH, GDA, GLUL, GOT1, GPI, GPX2, GPX3, GSTO1, GTF2IP1, H19, H2AC18, H2AC6, H2BC12,
H3P6, HADHB, HEXB, HGD, HINT1, HLA-A, HLA-B, HLA-C, HLA-DPA1, HLA-DRB1, HLA-E, HLA-F, HLA-G, HLA-J, HMGN2, HNRNPA1, HNRNPA1P10, HNRNPA2B1, HNRNPK, HRG, HSD11B1, HSD17B4, HSP90AA1, HSP90AB1, HSPA1A,
HSPA1B, HSPA5, HSPA8, HSPB1, IARS2, IFI27, IFI44, IFI44L, IFI6, IFIT1, IFIT3, IFITM1, IFITM3, IGFBP7, IGHG2, IGK, IGKC, IL32, IMPA1, INSIG1, IRS2, ISG15, ITGAV, ITIH3, ITM2B,
KNG1, KRT18, KRT23, LAMP1, LAMP2, LAP3, LAPTM4A, LBR, LCN2, LEPR, LGALS3BP, LGALS4, LOC728825, LUM, LYPLA1, LYZ, MALAT1, MRC1, MRFAP1, MSMO1, MT-ATP6, MT-CO1, MT-CO2, MT-ND2, MT-ND4,
MX1, MYL12B, MYL6, NARS1, NAT8, NBPF10, NBPF11, NBPF15, NCOA4, NDUFA1, NDUFB9, NDUFS5, NEAT1, NPM1, NPTN, PABPC1, PABPC3, PAH, PEBP1, PEG10, PIGR, PLA2G2A, PLPP1, POR, PPA1,
PPIA, PPIB, PRAP1, PRDX1, PRDX6, PRXL2A, PSAP, PSME2, PTGES3, PTMA, RAB5IF, RARRES2, RB1CC1, RBP4, RGS5, ROBO1, RPL13A, RPL17, RPL27, RPL28, RPL30, RPL36A, RPL37, RPL37A, RPL39,
RPL41, RPL8, RPLP1, RPLP2, RPS11, RPS14P3, RPS15, RPS18, RPS19, RPS20, RPS24, RPS4Y1, SAT1, SCD, SCP2, SDC1, SDC4, SDCBP, SDS, SELENOP, SEPHS2, SERPINA1, SERPINA6, SERPINA7, SERPING1,
SKP1, SLC25A15, SLC25A3, SLC25A5, SLC38A2, SLC51A, SLPI, SNHG6, SNRPD2, SPARCL1, SPINK1, SPP1, SPTSSA, SRP14, SRP9, STAT1, STAU1, SUB1, SULT2A1, SUMO2, TALDO1, TF, TGFBI, TM4SF4, TM4SF5,
TMA7, TMEM245, TMSB10, TRIM22, TSPAN8, TST, TXN, TXNIP, UBD, UGT1A10, UGT1A4, UGT2B15, UGT2B4, UQCRB, UQCRH, UQCRQ, VTN, WWP1, XAF1, YWHAB, YWHAG, ZFAND5

Down-regulated or lower (303):
A2M, ABAT, ACAA1, ACADSB, ACAT1, ACOX2, ACSL1, ACSM2A, ACSM3, ADH1A, ADH1B, ADH1C, ADH4, ADH6, ADI1, AFM, AGL, AGXT2, AKR1C4, AKR1D1, ALDH2, ALDH6A1, ALDH8A1, ANG, ANGPTL3,
ANXA10, AOX1, APCS, APOA1, APOA4, APOA5, APOF, APOH, ARF4, ASGR2, ASS1, ATF4, ATF5, AZGP1, BBOX1, BCHE, BHMT, BZW1, C11orf96, C1R, C1S, C3P1, C6, C8A, C8B,
C9, CA2, CAT, CCL14, CCN1, CD14, CD302, CD81, CFHR3, CFHR4, CFI, CHCHD10, CHI3L1, CIDEB, CLEC1B, CLRN3, CLU, CNBP, CNDP1, COX7A2, CP, CPB2, CPN1, CRHBP, CRP,
CTSB, CTSL, CXCL12, CXCL2, CYB5A, CYP1A2, CYP2A6, CYP2B6, CYP2B7P, CYP2C18, CYP2C19, CYP2C8, CYP2C9, CYP2E1, CYP3A4, CYP4F2, CYP8B1, DAD1, DBI, DCN, DCXR, DDT, DGAT2, DHRS1, DIO1,
DNASE1L3, DPYS, DUSP1, ECHS1, EEF1B2, EEF1G, EGR1, EPHX2, F2, F9, FABP1, FCN3, FGB, FGG, FMO3, FOS, FXYD1, G0S2, GBA3, GC, GHR, GLUD1, GLYAT, GLYATL1, GNE,
GNMT, GRHPR, GSTM2, GSTZ1, GYS2, HABP2, HAMP, HAO2, HBA1, HBB, HERPUD1, HMGCL, HMGCS2, HNRNPA3, HP, HPR, HPS5, HPX, HSD17B6, HSP90B1, ID1, ID2, ID2B, IER2, IFITM2,
IGFBP3, IGKV4-1, IGLV1-36, IL1RAP, INHBE, ITIH1, KLKB1, LBP, LDHA, LEAP2, LECT2, LINC00844, LINC01093, LIPC, LMAN1, LOC100505584, LPA, LRG1, LYRM1, MAN1A1, MAP2K1, MAT1A, MBL2, MGST1, MMADHC,
MORF4, MORF4L1, MPC1, MRPL32, MT1E, MT1F, MT1G, MT1H, MT1HL1, MT1M, MT1X, MT2A, MUSTN1, NADK2, NAMPT, NAT2, NDRG2, NDUFV2, NIT2, NNMT, NUCB2, OAT, OIT3, ORM1, OSTC,
P4HB, PBLD, PCK1, PDIA6, PGLYRP2, PGM1, PHYH, PLG, PLGLA, PLGLB1, PLIN2, PLPP3, PLS3, PLSCR4, PON1, PON3, PPP1R1A, PRDX4, PROS1, PSAT1, PTPRO, PXMP2, PZP, RASD1, RBP5,
RCAN1, RDH16, RETREG1, RIDA, RNASE4, RND3, RPL11, RPL21, RPL26, RPL3, RPL32, RPL36AL, RPL6, RPLP0P6, RPS12, RPS13, RPS15A, RPS2, RPS26, RPS27A, RPS29, RPS3, RPS3A, RPS4X, RPS6,
RPS8, S100A8, S100A9, S100P, SAA2, SAA4, SARAF, SAT2, SC5D, SEC24B, SEC61B, SELENOK, SERINC1, SERPINA10, SERPINA3, SERPIND1, SERPINE1, SERPINF1, SGK1, SHMT1, SLC17A2, SLC22A1, SLC2A2, SLC38A4, SLC39A14,
SLC7A2, SLCO1B1, SLCO1B3, SORL1, SPCS2P4, SPP2, SRD5A2, SRGN, SSR4, ST13, STEAP1, TCIM, THRSP, TM9SF2, TMED2, TMEM176A, TMEM45A, TPT1, TRIB1, TTC36, TTR, UGP2, VKORC1, VNN1, XIST,
YWHAE, ZGPAT, ZNG1A

Study: GSE6764
